# ivermectin-1367

Organism: Homo sapiens
Source: Harmonizome dataset CMAP Signatures of Differentially Expressed Genes for Small Molecules
Set type: small molecule perturbation
Association: gene-small molecule associations by differential expression of gene following small molecule perturbation
Measurement: gene expression by microarray

Increased expression (98):
GLT8D1, CDC73, ENG, LSM5, RIOK3, PIGV, PAQR3, SLK, ANKRD40, GYPB, XPA, GPRC5D, IL1RAP, MORC3, SRI, LRRC40, TMEM267, DGCR11, LOC202181, TPT1, RP2, TMED7, RUBCN, LETM1, IL18,
SOCS5, SHROOM2, SDHAF3, FLI1, GGA1, MAFF, SCP2, PCNX1, BCLAF1, SEC24D, BMP2K, PPP1CB, KRIT1, ZNF783, AKR7A2, KIF23, ZEB2, KIF20B, CTSS, TCAF1, IBTK, PPP6R2, ERAP1, TMT1A, FBXL5,
DLG3, ASB8, XPNPEP3, ABCA11P, DERL2, CBY1, NENF, ATP2B1, BLTP1, SRSF7, CLCC1, AGRN, CHMP5, BACH1, SUMO1, ITM2B, PDE1C, RAD21, ATF2, VPS26C, RASSF4, AKT3, ME1, CDKN2C, JMJD1C,
EVI5, RAB28, CTBS, SIPA1, PPM1B, CERT1, EID1, MYL10, FASTK, TSPAN31, LINC00574, SEC23B, DPYD, ENPP2, PDLIM1, STXBP3, NET1, PPP1R3D, KTN1, SLC67A1-AS, YLPM1, TTBK2, USF2

Decreased expression (99):
ACTR8, ADAM15, ADM, ANKRD28, ASB13, ATF7IP2, ATXN2, C9orf40, CD82, CDK9, CHRNA6, CHRNB2, CHST2, CISH, CLDN11, CLTCL1, CMTR1, CNPY3, COPS7B, COX6A2, CTDP1, CTSK, DFFB, DOK2, EPM2AIP1,
ETV6, GALNT6, GATB, GLB1L2, GMEB1, GSK3B, HAGH, HIVEP3, HP, IFITM3, IFNA17, IL4R, IRF9, ITPKC, KCNMB1, LRPAP1, MGAT1, MRPL2, MTF1, MYLIP, MYNN, NCF1C, NDUFA9, NFE2, NOC2L,
NOL6, NSD1, NUBP2, NUP62, OR7E156P, ORC3, P2RY2, P4HA1, PARM1, PDPR, PIGR, PISD, PMS2P5, POLE, PRR14L, PSKH1, RFX7, RNASEL, RNF220, RPS4Y1, SCAMP5, SDF2L1, SELENOW, SLC12A9, SLC29A2,
SLC39A1, SLC50A1, SLC9A1, SPATA20, SPRY1, STAG3L1, STRA13, STYXL1, TMPRSS6, TNKS2, TPCN1, UNC45A, URGCP, USB1, USP13, WBP2, XAF1, XPC, XRCC2, ZDHHC24, ZDHHC7, ZFTA, ZNF274, ZSCAN26
